CPC019 HEPG2 6H-BRD-K50234570-10.0
Homo sapiens, Enrichr library LINCS L1000 Chem Pert

Set type: genes differentially expressed after treatment with a drug or compound
Resource: https://clue.io/

Up-regulated or higher (32):
- MVB12B (multivesicular body subunit 12B)
- SLC35A1 (solute carrier family 35 member A1)
- TMEM131L (transmembrane 131 like)
- HSPH1 (heat shock protein family H (Hsp110) member 1)
- CYP2W1 (cytochrome P450 family 2 subfamily W member 1)
- RFC5 (replication factor C subunit 5)
- GRM1 (glutamate metabotropic receptor 1)
- CDHR1 (cadherin related family member 1)
- ADAM10 (ADAM metallopeptidase domain 10)
- DICER1 (dicer 1, ribonuclease III)
- TBP (TATA-box binding protein)
- HSP90B1 (heat shock protein 90 beta family member 1)
- ADH5 (alcohol dehydrogenase 5 (class III), chi polypeptide)
- LOXL1 (lysyl oxidase like 1)
- C5 (complement C5)
- HEATR1 (HEAT repeat containing 1)
- GNA15 (G protein subunit alpha 15)
- IGHM (immunoglobulin heavy constant mu)
- PHGDH (phosphoglycerate dehydrogenase)
- JUN (Jun proto-oncogene, AP-1 transcription factor subunit)
- AMZ2 (archaelysin family metallopeptidase 2)
- ERLIN1 (ER lipid raft associated 1)
- ITGB5 (integrin subunit beta 5)
- RITA1 (RBPJ interacting and tubulin associated 1)
- CD40 (CD40 molecule)
- CYP2J2 (cytochrome P450 family 2 subfamily J member 2)
- MELK (maternal embryonic leucine zipper kinase)
- ZNF586 (zinc finger protein 586)
- RAB27A (RAB27A, member RAS oncogene family)
- DYNC1LI2 (dynein cytoplasmic 1 light intermediate chain 2)
- PTK2B (protein tyrosine kinase 2 beta)
- CCL25 (C-C motif chemokine ligand 25)

Down-regulated or lower (71):
- AAK1 (AP2 associated kinase 1)
- ABCA6 (ATP binding cassette subfamily A member 6)
- ADRA1A (adrenoceptor alpha 1A)
- ADSL (adenylosuccinate lyase)
- ALDH7A1 (aldehyde dehydrogenase 7 family member A1)
- ALDH9A1 (aldehyde dehydrogenase 9 family member A1)
- ALDOA (aldolase, fructose-bisphosphate A)
- AOX1 (aldehyde oxidase 1)
- APBB2 (amyloid beta precursor protein binding family B member 2)
- ARHGAP25 (Rho GTPase activating protein 25)
- ASCL1 (achaete-scute family bHLH transcription factor 1)
- ATN1 (atrophin 1)
- ATOSB (atos homolog B)
- BBIP1 (BBSome interacting protein 1)
- BDH2 (3-hydroxybutyrate dehydrogenase 2)
- BMAL1 (basic helix-loop-helix ARNT like 1)
- BMP15 (bone morphogenetic protein 15)
- C2 (complement C2)
- CA4 (carbonic anhydrase 4)
- CALM1 (calmodulin 1)
- CAPN10 (calpain 10)
- CARMIL1 (capping protein regulator and myosin 1 linker 1)
- CAV1 (caveolin 1)
- CCHCR1 (coiled-coil alpha-helical rod protein 1)
- CCL5 (C-C motif chemokine ligand 5)
- CD163 (CD163 molecule)
- CDK10 (cyclin dependent kinase 10)
- CEP85 (centrosomal protein 85)
- CLCNKB (chloride voltage-gated channel Kb)
- CLEC1B (C-type lectin domain family 1 member B)
- CNOT3 (CCR4-NOT transcription complex subunit 3)
- CNOT8 (CCR4-NOT transcription complex subunit 8)
- CWC25 (CWC25 spliceosome associated protein)
- CXCR5 (C-X-C motif chemokine receptor 5)
- DMTF1 (cyclin D binding myb like transcription factor 1)
- DNTTIP2 (deoxynucleotidyltransferase terminal interacting protein 2)
- DR1 (down-regulator of transcription 1)
- ECEL1 (endothelin converting enzyme like 1)
- EFCAB11 (EF-hand calcium binding domain 11)
- EHMT1 (euchromatic histone lysine methyltransferase 1)
- EIF1AX (eukaryotic translation initiation factor 1A X-linked)
- EIF4B (eukaryotic translation initiation factor 4B)
- EPAS1 (endothelial PAS domain protein 1)
- ESR1 (estrogen receptor 1)
- FAM149A (family with sequence similarity 149 member A)
- GABBR2 (gamma-aminobutyric acid type B receptor subunit 2)
- GFAP (glial fibrillary acidic protein)
- GNG5 (G protein subunit gamma 5)
- GTF2E2 (general transcription factor IIE subunit 2)
- H2BC8 (H2B clustered histone 8)
- HDAC6 (histone deacetylase 6)
- HGF (hepatocyte growth factor)
- ID4 (inhibitor of DNA binding 4)
- IFI44L (interferon induced protein 44 like)
- IL1R1 (interleukin 1 receptor type 1)
- ITGA2B (integrin subunit alpha 2b)
- ITGB4 (integrin subunit beta 4)
- KAZN (kazrin, periplakin interacting protein)
- KBTBD2 (kelch repeat and BTB domain containing 2)
- LAMA2 (laminin subunit alpha 2)
- LAMP5 (lysosome associated membrane protein 5)
- LEPR (leptin receptor)
- MCTP1 (multiple C2 and transmembrane domain containing 1)
- MTMR7 (myotubularin related protein 7)
- NMT1 (N-myristoyltransferase 1)
- NPAS2 (neuronal PAS domain protein 2)
- NRG1 (neuregulin 1)
- OPLAH (5-oxoprolinase, ATP-hydrolysing)
- SHTN1 (shootin 1)
- SPAG1 (sperm associated antigen 1)
- ZNF821 (zinc finger protein 821)
